Gene list: DOLK
Species: Homo sapiens
Database: Enrichr library LINCS L1000 CRISPR KO Consensus Sigs
Set type: genes differentially expressed after knockdown, knockout, mutation or overexpression of the named gene
Resource: https://maayanlab.cloud/sigcom-lincs/#/Download

Up-regulated or higher (246):
ABHD2 ACAT1 ACOT9 ACOX1 AEBP1 AGPAT5 AKAP1 AKAP12 AKR1B10 ALDH1A3 ALDH3A1 ALDH3A2 ANXA6 AOPEP APOD AQP3 ARPP19 ATP5MC1 BAALC BACE2 BBOX1 CA12 CA2 CANT1 CAST
CCDC47 CCDC85B CCN2 CCND1 CCND2 CD14 CD44 CD93 CEMIP CERK CHI3L1 CHODL CHP1 CLC CLEC11A CLGN CNTN1 COL15A1 CPA3 CPE CPS1 CRABP2 CRISP3 CSPG4 CYFIP2
CYP4F3 CYTL1 DAP DCXR DDX42 DIAPH1 DKC1 DLD DMAC2L DNAJC12 EGFR EHD3 ELOVL6 EMP2 ENPP1 FCGBP FGFR1 FKBP10 FOXF1 FOXK2 FZD7 G3BP1 GAB2 GAPDH GAS1
GATM GINS2 GJA1 GMPS GOLT1B GPM6A GPM6B GPR37 GRAMD1C GREM1 GRIA2 GSK3B GYG1 HBD HMBS HOMER2 HPGD IDH2 IFRD2 IL1B IMPDH2 INPP4B ISYNA1 ITM2C KLK5
KLK6 KLK7 KLK8 KRT1 KYNU LAGE3 LAMP5 LDOC1 LOXL2 LRBA LRP4 LXN LYPLA1 MAP7 MARCKSL1 MATN2 MCUB MEIS1 MEIS2 METRN MLPH MMP1 MMP16 MN1 MNS1
MPO MPRIP MRPL12 MRPS30 MSLN MT1X MTHFD1 MYO5C NAT1 NELL2 NHP2 NME1 NME4 NPR3 NPTX2 NQO1 NR4A2 NRIP1 NTS ODC1 OGFOD3 PABPC4 PAICS PARVA PCCB
PCLAF PDE4B PDGFA PDLIM3 PF4 PFKM PLAT PLK2 PMM2 PMVK PPP3CA PRDX4 PRG2 PRIM1 PRKACB PRKAG2 PRRC1 PSD3 PSMC5 PSMD12 PTEN PTN PXMP2 PYCR1 RAB40B
RBFA RHOBTB3 RPA3 RPP40 RRS1 RXYLT1 S100A12 S100A14 S100A7 S100A8 S100A9 S100P SCRG1 SEC14L1 SERPINB3 SERPINB4 SERPINE2 SFRP1 SGCB SHCBP1 SIGLEC15 SIK1 SLC12A2 SLC16A6 SLC1A1
SLC24A3 SLC25A15 SLC25A37 SLC27A2 SLC39A14 SLC39A4 SLC4A4 SLITRK5 SMAD3 SNCA SPA17 SPRY1 SPRY4 SRGN SSR1 STUB1 SYBU TACC2 TBC1D31 TBC1D9B TBXA2R TCN1 TDO2 TDP1 TGFB1I1
THG1L TIMM9 TIPIN TK1 TM4SF1 TMED10 TMEM158 TMEM204 TMEM45A TNC TNS3 TST TUBB6 TYMS UCP2 USP46 VAMP8 VPS28 WWC1 XPNPEP1 ZW10

Down-regulated or lower (241):
TIA1, TSPAN1, RNF114, KLHL9, C2CD2, XAF1, ENPP2, BAMBI, TBX3, MMP19, HSP90B1, PRODH, TNFAIP2, HOXB7, CFB, TMT1A, LGALS3BP, CP, CAMK2N1, HOXC6, SNX3, ISG15, HLA-B, CCNB1, BACH1,
FABP4, JUNB, CLEC3B, CD8A, SERPING1, GOLGA8A, GABARAPL1, KRT18, TSC22D2, SECISBP2L, MYBPC1, LGR5, ABCA8, ITGA6, KIF14, ITM2B, CEBPB, CASP2, MX2, HSPB1, SCG2, IER2, SELENOP, CD46, ARID4B,
CCL20, TSPAN8, SMAD7, HSPH1, PAFAH1B1, PLS3, IL32, ZNF43, EGR1, TCEAL9, EPCAM, ITPR3, MECOM, LYST, VSNL1, TPD52, AKR1C3, RC3H2, RUFY3, ETS1, IFI27, CALCA, IFIT1, HNRNPA3, YWHAE,
IRF1, NDFIP1, SFTPC, BIRC3, IFITM1, RSRP1, GALNT6, TRAPPC10, HACD3, MET, DEPP1, CDKN1C, RAD21, ZFP36L2, MLLT11, NFKBIA, CRYBG1, SAV1, ACSL1, ZNF195, CRABP1, KLF6, AOC1, TUBB2A, GALNT11,
IL2RG, LTN1, HCK, SLC38A2, SOCS1, RAB29, IFNGR1, PHF11, LMO3, REL, HOXB6, ACKR1, TRIM22, CXCL13, TMEM50A, ANXA4, DDIT3, ZNF83, MX1, RBM26, KRT7, AKAP8L, PRKAR2B, HERC6, ZNF430,
DLK1, CD2AP, RABGAP1, GNAS, ATP8A1, PAXBP1, TNFSF10, F3, ARHGEF6, ADCY7, CAPG, IFI6, DYNC1I1, HOXC10, LARP6, TOX3, CCNL1, HLA-C, IGF2BP3, RBM48, GADD45B, MFAP5, HSPA1A, FBXW2, CFD,
OLFM1, CXCL14, GLS, DNAJA1, ADH1B, CAPN3, LY96, PARP12, ITGAM, IGFBP5, ERAP2, ARGLU1, TNNC1, PLAAT4, ENO2, KRT19, IFI44, EIF5A, ECM2, SAMD9, GPBP1L1, MBNL2, DENND1B, PCP4, CCN3,
ID1, CLIC2, CDKN2AIP, CTNNAL1, MSX1, BEX1, LIMCH1, SH3GLB2, LY75, RBP4, MMP7, CALR, NRN1, CLEC2B, NKX2-1, SPINK1, CSRNP2, PNMA2, TAGLN2, TOR1A, IFIH1, APOBEC3G, ATF2, CDK19, GAL,
WFDC2, TNXB, MVB12B, C4BPA, RARRES2, CHAC1, SFTPA2, PPP1R1A, BST2, DCLK1, SFTPB, TARP, IGFBP2, NUPR1, RB1CC1, IFI16, TMEM176B, NUDT4, TLR4, GSTP1, PSMB8, NDRG1, PLAAT3, ATF3, TXNIP,
GRB10, TUBB2B, GADD45A, HSPE1, TMEM176A, LYN, IFI44L, PMAIP1, LSM5, CXCL2, ANK2, SEMA3C, GNLY, CD52, ID2, BIK
